Silenced gene: B4GALT1
Species: Homo sapiens
Database: CM4AI KOLF21J CRISPRi Gene Perturbation Atlas, Harmonizome

Up-regulated genes (212):
ABCA10, ABCG5, AGXT2, AJM1, AKR7L, ALG10B, ANO3, APOC4, APOL1, AQP1, ARHGAP22, ASB12, ASIC4, B3GNT6, BNC1, BPI, BRD3, BST2, C10orf53, C4orf33, C5orf34, C8orf76, CARMIL3, CATSPERD, CAVIN2,
CCDC12, CCDC27, CCER2, CCNP, CCR8, CD248, CD79A, CFAP65, CFDP1, CHADL, CKM, CLDN2, CNGB1, CRYGN, CSTL1, CUZD1, CYP3A43, DCAF12L2, DDN, DDTL, DMP1, DNAH12, DNAJC22, EBF4, EDN2,
EIF4A1, ENTPD3, ERAS, ESCO1, EXOSC4, FAM240A, FAM53C, FAM9B, FCGR2A, FGF10, FGFBP1, FMO1, FMR1NB, FNDC9, FOXG1, GALNTL5, GATA1, GCA, GJC2, GLYAT, GOLGA8A, GREM2, GSDMC, H2BC1, H3C10,
HAGHL, HAO2, HIF1AN, HOGA1, HSF5, IL18, IL2RB, IL9R, IMPA1, INSRR, ITGB3BP, KCNA5, KCNJ11, KCNK3, KIF12, KIFC2, KLRF1, KNG1, LOC124901449, LRRK2, LURAP1L, LYNX1, MAFA, MAGEB2, MAMLD1,
MAP10, MAP3K7CL, MBLAC1, METTL2B, MFAP4, MIOS, MLC1, MS4A7, MTIF3, MUC5B, NF2, NKX6-1, NMUR1, NOP56, NPIPB7, NPY2R, NT5C1B, NT5DC4, NTN4, NUTM2D, OPTN, OR2A1, OR56A4, OR56B4, OR7D2,
OR9A4, OR9H1, ORM2, PADI2, PC, PCDH8, PCDHB10, PCDHGA11, PDE4DIP, PGBD4, PGBDF, PKHD1L1, PLCL1, PNMA5, PODNL1, PRDX3, PRKRA, PROB1, PROC, PROX2, PROZ, PSMC4, PTGR1, RAG1, RASD1,
RBKS, RERGL, RGS11, RHCE, RPL22L1, RPL32, RPL6, RPL8, RPS20, RSF1, RSPH9, SCN2B, SCNN1G, SEMA4D, SERPINA5, SERPIND1, SERTM2, SH3RF1, SLC12A4, SLC34A3, SLC47A1, SLC6A19, SLFN14, SMCO3, SMIM17,
SMPDL3A, SNRNP27, SNTN, SP100, SPAG4, SPATA32, SPDYE9, SRRM1, STRC, TAPBPL, TARM1, TAS2R50, TEKT3, TEKT5, TEX29, THEM5, TMEM130, TMEM255A, TMEM268, TNFRSF9, TNFSF15, TNFSF9, TPCN2, TSPYL6, TTLL13,
UBP1, UGT2B7, UNC13C, UXS1, VAX2, WFDC8, WNT16, ZAR1L, ZNF202, ZNF326, ZNF441, ZNF556
